Organism: Homo sapiens
Source: Enrichr library LINCS L1000 Chem Pert
Set type: genes differentially expressed after treatment with a drug or compound
Resource: https://clue.io/

Up-regulated or higher (257):
ABCA6, ABL1, ABLIM1, ACKR4, ACSF2, ADAM10, ADCY2, ADH5, AGO2, AKR1C2, AKR1C3, AKT1, ALDH18A1, ALDH3A2, ALDOB, ALG8, AMACR, ANK1, ANP32A, ANXA11, AOC2, AOX1, AP2S1, APMAP, APOE,
APOOL, APPBP2, AQP1, ARHGAP11A, ARHGEF18, ARHGEF3, ARID1A, ARID5A, ARID5B, ARL4A, ART1, ARTN, ASAH1, ASPH, ASRGL1, ATP2B2, ATP5F1D, ATP6V1D, ATXN10, ATXN2L, AUTS2, AZIN1, B4GALT4, BBS9, BCKDK,
BCL10, BCL2L13, BCR, BTF3P11, C11orf71, C2CD5, C5, C6orf62, CALU, CASQ2, CBLL1, CBX3, CCDC106, CCDC59, CCL25, CCR1, CD244, CD40, CD47, CDC14B, CDC20, CDHR1, CDK16, CEP76, CERS4,
CHCHD7, CHRNA9, CHST10, CLCNKB, CLDN7, CNTN1, COCH, COL8A2, COPS8, CORIN, CPD, CXCL9, CXCR5, CYP2J2, CYP2W1, CYTH1, DAG1, DCAF10, DCAF11, DCUN1D4, DHRS7, DICER1, DLEC1, DMP1, DNMT3L,
DPT, DRD2, DSC2, DYNC2LI1, EDA2R, EGF, EIF2AK2, EIF4E, ELAVL2, ENC1, ENPP1, EPB41L3, ESR1, EZH1, FAM13B, FAM30A, FBXL12, FBXO9, FGA, FGF14, FGF5, FOXE1, FOXI1, FZD1, GABRA4,
GABRB3, GFPT2, GGT1, GLUL, GNAL, GOLGA1, GRIN2A, GRK6, GTF2H2B, GULP1, GYPB, H3C11, HDC, HEY1, HFE, HLA-DRA, HLF, HNF4G, HNRNPA3, HNRNPL, HPRT1, HSD17B11, HSP90B1, HSPA13, HUS1,
IGFBP1, IGFBP2, IL22RA1, IMPDH1, IPO5, ITCH, ITFG2, ITGB4, ITM2B, JPT2, JUN, KCND2, KCND3, KIAA0485, KIF18B, KIF5B, KRT84, LAP3, LFNG, LHCGR, LOC100508797, LOXL3, LUM, MAB21L1, MAP2K3,
MNAT1, MRM2, MRPL20, NABP1, NALF2, NAXD, NEU2, NOP14-AS1, NPEPL1, NPHP4, NPM1, NPTN, NPTX1, NTRK2, NUP62, OGDH, OGT, PAX4, PAX8, PDLIM1, PGGT1B, PGRMC1, PHKB, PLCE1, PLXDC1,
PLXNA1, POLE2, POLR1C, POU3F2, PPARG, PPP1R7, PRCP, PRDX1, PRKAG2, PRPH, PTMA, PTPN21, PTPRC, PYY, RBM15B, REX1BD, RFC2, RFPL2, RFX1, RGS9, RHPN1-AS1, RNGTT, RPA1, RPA2, RPS5,
RRP8, SLC22A1, SLC27A3, SMYD3, SPPL2B, SQOR, ST8SIA3, STX1A, STXBP1, SYK, TAF1D, TAX1BP1, TGFB2, TKFC, TMCO1, TMEM106C, TMEM230, TOR1AIP1, TPM1, TRPM3, UBE2C, VCAN, WASHC3, XBP1, ZNF512B,
ZNF768, ZSCAN5A, ZSWIM1, ZWILCH, ZWINT, ZXDB, ZXDC

Down-regulated or lower (213):
ABCB1, ABCC3, ABCC6, ABCD1, ACAA1, ACOT13, ACSBG1, ACSL5, ACTB, ADGRB3, ADM, AHNAK, AK2, AKAP13, AKT3, AKTIP, ALDH9A1, ALDOA, ANKRD27, APAF1, APC2, API5, APLNR, APPBP2, ARHGAP25,
ARHGAP28, ARHGDIB, ARHGEF12, ARHGEF40, ARL3, ARMC8, ARMH3, ASB1, ASGR1, ASGR2, ATIC, ATP5MG, ATP5MJ, ATP6V0A1, ATP6V1D, ATXN7L1, AURKA, B3GALT1, BABAM2, BAD, BBS9, BCKDHB, BICD2, BMX, BNC2,
BRCA2, BTN3A1, BTRC, C2orf68, CACNA1H, CACYBP, CAD, CANX, CAPNS1, CAPRIN1, CASKIN2, CASP10, CBX8, CCDC33, CCDC40, CCL17, CCL5, CCT8L2, CD47, CD6, CD84, CD86, CD8A, CDH18, CDK10,
CEP135, CEP57, CEP85, CEP97, CES3, CHIC2, CLCA2, CLDN9, CLN5, CLSPN, CLTC, COA1, COASY, COL19A1, COL4A6, COL5A1, COPB2, CROCCP3, CSPG4, CTNNA1, CTSE, CYP2C9, DAXX, DBN1, DCAF15,
DCP1A, DCPS, DDB2, DDX31, DEGS1, DENND1C, DENR, DHRS2, DIMT1, DLGAP1, DNAH3, DRAM1, DUSP1, DUSP14, ECEL1, EGFR, ELMO1, ERG28, ESRRA, ETNK1, F9, FBXO11, FBXW4P1, FEZ2, FGFR2,
FH, FMO5, FOXM1, FRAT1, FRAT2, FUBP1, GABBR1, GABPB1-IT1, GCAT, GFI1B, GMDS, GMIP, GNAS, GNPDA1, GPATCH3, GPLD1, GPR161, GPR25, GRK3, GSTA1, GTF2A1, GYS1, H2BC5, H2BC8, HBB,
HNRNPH2, HOXA2, HROB, HUS1, ICAM3, IDH1, IDH2, IFT74, KANSL1L, KARS1, KCNJ13, KCNJ14, KCNK5, KIFBP, KLF9, KPNB1, LARP1, LPGAT1, LRPAP1, LSR, LYRM1, MAB21L2, MACF1, MPP3, MYL9,
MYLK, NENF, NGRN, NNT, NRAS, NUP210, OXCT1, PAPPA2, PLPBP, PPIG, PPP1R17, PRL, PRR5, PRUNE1, PSME2, PSMG1, QTGAL, RAB27A, REEP5, RGS10, RPN1, SMNDC1, SNHG20, STAT5B, SYNGR3,
TBC1D16, TFDP1, TLCD3A, TLE6, TM4SF1, TMCC1, TP53BP1, TRAPPC6A, TUBB6, VIPAS39, WASF3, ZNF232, ZNF451

Gene list: CPC006 VCAP 6H-cot-10b-44.4
